Organism: Homo sapiens
Source: Harmonizome dataset CM4AI KOLF21J CRISPRi Gene Perturbation Atlas
Set type: gene perturbation
Association: gene-gene perturbation associations by differential expression of gene A following perturbation of gene B
Measurement: gene expression by RNA-seq

Increased expression (227):
RNF17, APLN, DAPP1, UCP1, PAX7, PAX5, APOA2, GFAP, OLIG1, XCL1, EML2, SLC25A41, CLEC19A, DPEP2, SRMS, CYB5R2, MYO7B, FAM167A, GPR52, CELF6, CABP4, NANOS3, CX3CL1, GLYAT, TNFSF10,
CARTPT, ASGR2, CCDC136, GAD1, EPHB3, TLDC2, SGCG, CD180, SMCO3, NR2F1, G6PC2, ZAP70, FAM216B, HEPHL1, MYOM2, RFPL2, MS4A15, RGPD3, CRIPT, ANKK1, SOWAHB, DLL4, SHD, COPZ2, GALP,
SPEGNB, HTRA4, TBC1D3L, ZMYM5, COXFA4L2, FCMR, GATA3, GATA4, MLANA, SYT15, TINAG, ACER1, VGLL1, RAG1, NHERF4, CIMAP1B, MYMK, CCDC197, NFILZ, SMIM36, H1-6, HAO2, OTOS, PCDHGA9, FGFBP1,
FGFBP2, IRF4, MAGEB3, CACNA1G, REG4, MTNR1B, KLHL33, ACOT1, IL12RB1, FAM3D, RAET1E, TEX101, GOLGA6L4, CATSPER3, UTS2, S100G, CCR3, GJD2, SPDYC, PIWIL3, LECT2, PRRT4, GZMM, CATSPERD, USH1G,
ISLR2, APLNR, BAHCC1, IFITM5, MUC13, PLEKHN1, VWA3B, SEC14L3, DHH, C8orf89, KLK15, FBXO47, ENTPD8, CYP4F22, NPFFR1, CT55, TRAPPC11, CERKL, SYNE3, KLHL6, GRK7, HHLA2, CTAGE4, CYP2A6, HOXD1,
EGR2, BMPER, KLK2, MOS, NYX, NMBR, RASA4, GPR149, CASQ1, LAMB3, LRRC24, GALNTL5, MZB1, PSG3, NOBOX, OR14J1, ASTL, CHIT1, IL9R, SLC4A1, TG, CLEC9A, ACSBG2, MORN5, DMRT1,
SYNGR4, CEBPA, RNF148, ANXA8, PRSS56, ACSM4, GCSAML, CARD6, PSORS1C1, ACSM2A, RNF224, VCAM1, MMEL1, GALNT15, PTCRA, DUOXA1, ABCD2, ROM1, TGM5, ADAM29, MAGEB17, GBA3, LCP2, VAX1, ZNF366,
OR14A2, PALMD, MS4A12, NPC1L1, SPRN, KRT15, KRTAP9-3, KLHDC8A, IQCC, SUSD5, ZNF804A, ATOSA, ZBED8, EIF4H, MSH4, TMEM190, FBXO34, NAV2, AKNAD1, TMEM272, TAGLN3, COX7A1, TSFM, ICAM5, CRK,
PNKP, SUB1, POLR3D, TMEM178A, DUSP4, SLC7A9, KLHDC9, CREM, ATP6V0C, PUS1, ACSL1, INKA2, NAALADL1, JPT1, SPACA9, ARRDC1, ALDH4A1, MISO1, CHCHD4, SAXO2, ZDHHC1, ACBD7, RIOX2, C1RL, PLPP3,
ITGA9, CPT1B

Decreased expression (109):
- CFAP99 (cilia and flagella associated protein 99)
- NPIPB7 (nuclear pore complex interacting protein family member B7)
- ATOH7 (atonal bHLH transcription factor 7)
- SP6 (Sp6 transcription factor)
- IL18R1 (interleukin 18 receptor 1)
- ELMOD3 (ELMO domain containing 3)
- OR52A1 (olfactory receptor family 52 subfamily A member 1)
- DLK2 (delta like non-canonical Notch ligand 2)
- MUSTN1 (musculoskeletal, embryonic nuclear protein 1)
- SS18L2 (SS18 like 2)
- DNAH7 (dynein axonemal heavy chain 7)
- CHAD (chondroadherin)
- MGAT5 (alpha-1,6-mannosylglycoprotein 6-beta-N-acetylglucosaminyltransferase)
- ABHD1 (abhydrolase domain containing 1)
- PKD2L1 (polycystin 2 like 1, transient receptor potential cation channel)
- NUDT17 (nudix hydrolase 17)
- PLEK2 (pleckstrin 2)
- PDE6A (phosphodiesterase 6A)
- ZNF747 (zinc finger protein 747)
- GPR162 (G protein-coupled receptor 162)
- CD1D (CD1d molecule)
- GLIPR1L2 (GLIPR1 like 2)
- SLC22A13 (solute carrier family 22 member 13)
- BMP8B (bone morphogenetic protein 8b)
- ST3GAL6 (ST3 beta-galactoside alpha-2,3-sialyltransferase 6)
- CEP295NL (CEP295 N-terminal like)
- ARHGDIB (Rho GDP dissociation inhibitor beta)
- FLI1 (Fli-1 proto-oncogene, ETS transcription factor)
- SLC23A1 (solute carrier family 23 member 1)
- BHLHE40 (basic helix-loop-helix family member e40)
- PTGER2 (prostaglandin E receptor 2)
- SULT2B1 (sulfotransferase family 2B member 1)
- ZNF470 (zinc finger protein 470)
- NGFR (nerve growth factor receptor)
- DCTN3 (dynactin subunit 3)
- PACRG (parkin coregulated)
- WDR45 (WD repeat domain 45)
- CTBP1 (C-terminal binding protein 1)
- RIBC1 (RIB43A domain with coiled-coils 1)
- HTR1E (5-hydroxytryptamine receptor 1E)
- TENT5D (terminal nucleotidyltransferase 5D)
- PCDH12 (protocadherin 12)
- SYT9 (synaptotagmin 9)
- ZNF703 (zinc finger protein 703)
- LAGE3 (L antigen family member 3)
- INSR (insulin receptor)
- LRRTM2 (leucine rich repeat transmembrane neuronal 2)
- KRTAP5-11 (keratin associated protein 5-11)
- CDC42EP1 (CDC42 effector protein 1)
- PLN (phospholamban)
- CADM3 (cell adhesion molecule 3)
- VAT1L (vesicle amine transport 1 like)
- LAP3 (leucine aminopeptidase 3)
- FER (FER tyrosine kinase)
- SPTY2D1 (SPT2 chromatin protein domain containing 1)
- ANKRD49 (ankyrin repeat domain 49)
- TRAF1 (TNF receptor associated factor 1)
- MROH7 (maestro heat like repeat family member 7)
- MED25 (mediator complex subunit 25)
- TSC2 (TSC complex subunit 2)
- FAM149A (family with sequence similarity 149 member A)
- ADGRE2 (adhesion G protein-coupled receptor E2)
- HMGN4 (high mobility group nucleosomal binding domain 4)
- ZNF491 (zinc finger protein 491)
- FAT2 (FAT atypical cadherin 2)
- CNGB3 (cyclic nucleotide gated channel subunit beta 3)
- LRRC39 (leucine rich repeat containing 39)
- TUBB2B (tubulin beta 2B class IIb)
- UBN1 (ubinuclein 1)
- EXOC5 (exocyst complex component 5)
- RPL39L (ribosomal protein L39 like)
- H2AC11 (H2A clustered histone 11)
- UHRF2 (ubiquitin like with PHD and ring finger domains 2)
- PEG10 (paternally expressed 10)
- ERN2 (endoplasmic reticulum to nucleus signaling 2)
- NBPF20 (NBPF member 20)
- UHRF1 (ubiquitin like with PHD and ring finger domains 1)
- ZNG1C (Zn regulated GTPase metalloprotein activator 1C)
- SLC25A42 (solute carrier family 25 member 42)
- CDK5 (cyclin dependent kinase 5)
- BCR (BCR activator of RhoGEF and GTPase)
- GRB10 (growth factor receptor bound protein 10)
- PCSK9 (proprotein convertase subtilisin/kexin type 9)
- SLC31A1 (solute carrier family 31 member 1)
- ORAI3 (ORAI calcium release-activated calcium modulator 3)
- DNER (delta/notch like EGF repeat containing)
- EFCAB10 (EF-hand calcium binding domain 10)
- TCL1B (TCL1 family AKT coactivator B)
- CCN2 (cellular communication network factor 2)
- SCUBE1 (signal peptide, CUB domain and EGF like domain containing 1)
- RUNDC1 (RUN domain containing 1)
- WEE1 (WEE1 G2 checkpoint kinase)
- HOOK1 (hook microtubule tethering protein 1)
- H2BC9 (H2B clustered histone 9)
- INTS15 (integrator complex subunit 15)
- ZRANB3 (zinc finger RANBP2-type containing 3)
- EFCAB6 (EF-hand calcium binding domain 6)
- MMP28 (matrix metallopeptidase 28)
- CELF5 (CUGBP Elav-like family member 5)
- CSAD (cysteine sulfinic acid decarboxylase)
- VWA1 (von Willebrand factor A domain containing 1)
- STX6 (syntaxin 6)
- ACAP2 (ArfGAP with coiled-coil, ankyrin repeat and PH domains 2)
- ZNF77 (zinc finger protein 77)
- OIP5 (Opa interacting protein 5)
- SKIC2 (SKI2 subunit of superkiller complex)
- YES1 (YES proto-oncogene 1, Src family tyrosine kinase)
- MCM5 (minichromosome maintenance complex component 5)
- SESN1 (sestrin 1)

Gene list: NUSAP1
nucleolar and spindle associated protein 1. NUSAP1 is a nucleolar-spindle-associated protein that plays a role in spindle microtubule organization (Raemaekers et al., 2003 [PubMed 12963707]).[supplied by OMIM, Jun 2009] (NCBI Entrez Gene Database, 51203)
